Organism: Mus musculus
Source: Enrichr library RummaGEO DrugPerturbations 2025
Set type: genes differentially expressed after treatment with a drug or compound
Resource: https://rummageo.com/

Down-regulated or lower (11):
- Ccdc184 (coiled-coil domain containing 184)
- Cdh19 (cadherin 19, type 2)
- Cpa2 (carboxypeptidase A2, pancreatic)
- Ddi2 (DNA-damage inducible protein 2)
- Dppa2 (developmental pluripotency associated 2)
- Kbtbd13 (kelch repeat and BTB (POZ) domain containing 13)
- Minar1 (membrane integral NOTCH2 associated receptor 1)
- Npffr1 (neuropeptide FF receptor 1)
- Rorb (RAR-related orphan receptor beta)
- Slc5a8 (solute carrier family 5 (iodide transporter), member 8)
- Trhde (TRH-degrading enzyme)

Gene set: GSE220520 1 V 8 ETHANOL MOUSE
Study: GSE220520
